Saquinavir_SW 1271
Homo sapiens, Harmonizome dataset Tahoe Therapeutics Tahoe 100M Perturbation Atlas

Saquinavir perturbation in SW 1271 cell line (Tahoe Therapeutics)

Set type: drug perturbation
Association: gene-drug perturbation associations by differential expression of gene following drug perturbation
Measurement: gene expression by RNA-seq

Increased expression (100):
FNDC3B MACF1 FMNL2 CD44 DSCAM DST RORA KCNMA1 TAS2R14 ITGB1 ITGA2 PALM2AKAP2 BIRC6 DTNA TRIO JMJD1C PRKCA SVIL RAD51B SMYD3 ZBTB20 ITCH KLF12 NFAT5 IGF2BP2
MBNL2 DPYD EIF4G2 ERRFI1 YAP1 ARHGAP21 SLC38A2 ELL2 WWOX LPP BICD1 HMGA2 ASXL1 PITPNC1 ERC2 N4BP2L2 ANO6 EIF4G3 MAP3K5 ZEB1 PRR16 CTNNA1 PGK1 AK1 NEDD4
RASAL2 EXOC4 ATXN1 SMAD3 PBX3 PPFIBP1 SEMA3A NFE2L2 MBNL1 NAV2 IFRD1 ROCK2 USP34 UACA TTC3 GPC6 KIAA1328 ETS1 NALCN FNDC3A SMC5 DGKD MTHFD1L SYNE2 TBC1D8
TXNRD1 PAN3 FBXL17 ATP9B ASAP2 UBR2 AFF4 AKAP12 NPAS2 CAPRIN2 ESYT2 AKAP9 RDX CCDC88A ATM ARHGEF12 RBFOX2 CDK17 PHF3 SAMD4A STAT3 PMEPA1 BMPR2 SEPTIN2 NAALADL2

Decreased expression (100):
GAPDH, PTMA, TMSB10, TPT1, ZC3HAV1, GNAS, HSPA5, RPS8, UBC, VIM, OASL, RPLP1, RPS6, RPS13, TAF1D, RPL31, S100A9, RPL23, IFIT2, DEK, RPS23, RPS27A, HNRNPH1, HNRNPC, POLR2A,
EEF2, RPL27A, ENO2, PHLDB2, POTEF, SIPA1L3, RPS3, FTL, RPL26, RPL37, RPS25, EGR1, RPS29, PCBP2, RPL35A, PNISR, H3-3B, ANKHD1, EIF2S2, PABPC1, RPL36, RPL4, RPL37A, RPL19, TPX2,
RPS16, PKM, RPS15, IFITM3, LOC102724023, SAFB, ENO1, CELF1, B2M, RPS17, CALM2, RPS21, AUH, NPM1, AOPEP, RIGI, TUBB4B, RPL34, EIF3A, RBM27, NUCKS1, RPL12, RPL5, CHSY1, CALU,
IFIT3, NAMPT, RPLP0, HLA-B, SCFD1, OPTN, RPS10, EIF4A1, S100A10, KHSRP, KIF20B, DLG1, RPL32, HNRNPA2B1, YBX1, ARPC2, NOL7, PNRC1, SMARCA5, NF1, WDR43, RAB7A, TRIM5, IER3, RPL28
